LJP008 PC3 24H-PFI-1-10
Homo sapiens, Enrichr library LINCS L1000 Chem Pert

Set type: genes differentially expressed after treatment with a drug or compound
Resource: https://clue.io/

Up-regulated or higher (135):
- ABHD2 (abhydrolase domain containing 2, acylglycerol lipase)
- ACKR3 (atypical chemokine receptor 3)
- ADAM28 (ADAM metallopeptidase domain 28)
- ALDOA (aldolase, fructose-bisphosphate A)
- ANGPT1 (angiopoietin 1)
- APBB2 (amyloid beta precursor protein binding family B member 2)
- APMAP (adipocyte plasma membrane associated protein)
- AREG (amphiregulin)
- ASMTL (acetylserotonin O-methyltransferase like)
- ATF3 (activating transcription factor 3)
- BAMBI (BMP and activin membrane bound inhibitor)
- BASP1 (brain abundant membrane attached signal protein 1)
- BLNK (B cell linker)
- BPGM (bisphosphoglycerate mutase)
- C1GALT1 (core 1 synthase, glycoprotein-N-acetylgalactosamine 3-beta-galactosyltransferase 1)
- C2CD2 (C2 calcium dependent domain containing 2)
- CA2 (carbonic anhydrase 2)
- CALCA (calcitonin related polypeptide alpha)
- CAV2 (caveolin 2)
- CCDC85B (coiled-coil domain containing 85B)
- CCDC92 (coiled-coil domain containing 92)
- CCN1 (cellular communication network factor 1)
- CCN2 (cellular communication network factor 2)
- CD24 (CD24 molecule)
- CD55 (CD55 molecule (Cromer blood group))
- CDKN1A (cyclin dependent kinase inhibitor 1A)
- CDKN1C (cyclin dependent kinase inhibitor 1C)
- CELF2 (CUGBP Elav-like family member 2)
- CEMIP2 (cell migration inducing hyaluronidase 2)
- CFTR (CF transmembrane conductance regulator)
- CHGB (chromogranin B)
- CLGN (calmegin)
- COX7A1 (cytochrome c oxidase subunit 7A1)
- CREG1 (cellular repressor of E1A stimulated genes 1)
- CRISPLD2 (cysteine rich secretory protein LCCL domain containing 2)
- CXCL13 (C-X-C motif chemokine ligand 13)
- CYFIP2 (cytoplasmic FMR1 interacting protein 2)
- DDX17 (DEAD-box helicase 17)
- DEGS1 (delta 4-desaturase, sphingolipid 1)
- DNAJC6 (DnaJ heat shock protein family (Hsp40) member C6)
- DUSP1 (dual specificity phosphatase 1)
- DUSP10 (dual specificity phosphatase 10)
- DUSP6 (dual specificity phosphatase 6)
- ELF1 (E74 like ETS transcription factor 1)
- ENTPD4 (ectonucleoside triphosphate diphosphohydrolase 4)
- FAM50A (family with sequence similarity 50 member A)
- FOLR1 (folate receptor alpha)
- FOSB (FosB proto-oncogene, AP-1 transcription factor subunit)
- GADD45B (growth arrest and DNA damage inducible beta)
- GATA3 (GATA binding protein 3)
- GET1 (guided entry of tail-anchored proteins factor 1)
- GPX2 (glutathione peroxidase 2)
- GRK5 (G protein-coupled receptor kinase 5)
- GRN (granulin precursor)
- GSDMB (gasdermin B)
- H1-2 (H1.2 linker histone, cluster member)
- H2AC6 (H2A clustered histone 6)
- H2BC12 (H2B clustered histone 12)
- H2BC21 (H2B clustered histone 21)
- H2BC5 (H2B clustered histone 5)
- H3C10 (H3 clustered histone 10)
- HIP1R (huntingtin interacting protein 1 related)
- HLA-DQA1 (major histocompatibility complex, class II, DQ alpha 1)
- HSPG2 (heparan sulfate proteoglycan 2)
- IFI27 (interferon alpha inducible protein 27)
- IFI6 (interferon alpha inducible protein 6)
- IGHM (immunoglobulin heavy constant mu)
- INSR (insulin receptor)
- KCNQ1 (potassium voltage-gated channel subfamily Q member 1)
- L1CAM (L1 cell adhesion molecule)
- LGALS4 (galectin 4)
- LITAF (lipopolysaccharide induced TNF factor)
- LUC7L3 (LUC7 like 3 pre-mRNA splicing factor)
- MAFF (MAF bZIP transcription factor F)
- MARCHF3 (membrane associated ring-CH-type finger 3)
- MCAM (melanoma cell adhesion molecule)
- MICAL1 (microtubule associated monooxygenase, calponin and LIM domain containing 1)
- MMP1 (matrix metallopeptidase 1)
- MMP12 (matrix metallopeptidase 12)
- MMP3 (matrix metallopeptidase 3)
- MTSS1 (MTSS I-BAR domain containing 1)
- NBPF10 (NBPF member 10)
- NEFH (neurofilament heavy chain)
- NEU1 (neuraminidase 1)
- NR4A3 (nuclear receptor subfamily 4 group A member 3)
- OPN3 (opsin 3)
- PALLD (palladin, cytoskeletal associated protein)
- PBX3 (PBX homeobox 3)
- PCDH17 (protocadherin 17)
- PCDH9 (protocadherin 9)
- PLCG2 (phospholipase C gamma 2)
- PLK2 (polo like kinase 2)
- PNKP (polynucleotide kinase 3'-phosphatase)
- POLG2 (DNA polymerase gamma 2, accessory subunit)
- PRDM2 (PR/SET domain 2)
- PRKAR2B (protein kinase cAMP-dependent type II regulatory subunit beta)
- PROM1 (prominin 1)
- PTGER4 (prostaglandin E receptor 4)
- QPCT (glutaminyl-peptide cyclotransferase)
- RAPGEF2 (Rap guanine nucleotide exchange factor 2)
- RASA1 (RAS p21 protein activator 1)
- RGCC (regulator of cell cycle)
- RGS1 (regulator of G protein signaling 1)
- RGS2 (regulator of G protein signaling 2)
- RHOB (ras homolog family member B)
- RHOV (ras homolog family member V)
- RUBCN (rubicon autophagy regulator)
- S100P (S100 calcium binding protein P)
- SAT1 (spermidine/spermine N1-acetyltransferase 1)
- SECISBP2L (SECIS binding protein 2 like)
- SERPINB1 (serpin family B member 1)
- SF1 (splicing factor 1)
- SIK1 (salt inducible kinase 1)
- SLC12A2 (solute carrier family 12 member 2)
- SLC19A2 (solute carrier family 19 member 2)
- STAP1 (signal transducing adaptor family member 1)
- STUB1 (STIP1 homology and U-box containing protein 1)
- STX12 (syntaxin 12)
- STXBP1 (syntaxin binding protein 1)
- TAF10 (TATA-box binding protein associated factor 10)
- TARBP1 (tRNA guanosine 2 -O-methyltransferase TARBP1)
- TBX3 (T-box transcription factor 3)
- TBXA2R (thromboxane A2 receptor)
- TENT5A (terminal nucleotidyltransferase 5A)
- THBD (thrombomodulin)
- TM7SF2 (transmembrane 7 superfamily member 2)
- TM9SF3 (transmembrane 9 superfamily member 3)
- TNFRSF10B (TNF receptor superfamily member 10b)
- TOX3 (TOX high mobility group box family member 3)
- TPD52 (tumor protein D52)
- TPD52L1 (TPD52 like 1)
- TPST2 (tyrosylprotein sulfotransferase 2)
- UCHL1 (ubiquitin C-terminal hydrolase L1)
- VCL (vinculin)
- WASHC4 (WASH complex subunit 4)

Down-regulated or lower (128):
ADAM12, AK4, ALDH1A2, ALDH1A3, ALDH7A1, ANXA1, APOA1, AQP1, AQP3, C1R, C1S, CALR, CBR3, CCND2, CD99, CDK1, CDKN2C, CLEC2B, COBL, COL1A1, COL4A5, COL6A2, COLEC12, COPS7A, CRABP2,
CRYBG1, CXCL14, CYP1B1, DHRS3, DLGAP5, DPYSL3, EMX2, EPCAM, EPHA3, ESR1, F3, FABP5, FABP7, FKBP1A, GALNT12, GATM, GYPC, HOPX, HOXA5, HPGD, HSPB1, IFI16, IFITM3, IFRD2, IL17RB,
IL1B, IL1RN, JADE2, JCHAIN, KIF14, KIF15, KRT18, KRT19, KRT5, KRT8, LMNB1, LMO4, LOX, LOXL1, LPAR1, LRIG1, MAPK13, MCM6, MCUB, MDK, MFAP2, MMP14, MUC16, MYBPC1, MYOF,
NAV3, NIBAN1, NMI, NMU, NREP, NRIP1, PACSIN3, PCLAF, PDGFD, PDLIM1, PLAT, POLE2, PPDPF, PPP1R3C, PRKCD, PSMC3, RAB25, RAD51AP1, S100A2, S100A4, S100A6, SCNN1A, SEL1L3, SERPINA1, SFN,
SFRP1, SLC1A3, SLC39A8, SMAD1, SORBS3, SORL1, SPDEF, STEAP1, STMN1, SUV39H1, TBL1XR1, TCFL5, TF, THBS2, TNFAIP6, TNFRSF1A, TOP2A, TPBG, TPSAB1, TPSB2, TSPAN4, TTK, TUBB, TYRP1, VGLL4,
WT1, ZFP36L1, ZHX2
